Gene list: Verteporfin_HepG2/C3A
Species: Homo sapiens
Database: Harmonizome dataset Tahoe Therapeutics Tahoe 100M Perturbation Atlas
Description: Verteporfin perturbation in HepG2/C3A cell line (Tahoe Therapeutics)
Set type: drug perturbation
Association: gene-drug perturbation associations by differential expression of gene following drug perturbation
Measurement: gene expression by RNA-seq

Increased expression (100):
SERPINE1, IGF2, SERPINA1, SDC4, RPS12, DDIT4, SPTBN1, CCL20, CFB, ERRFI1, HSP90AB1, EGR1, DSPP, RPS6, RPL11, VMP1, RBM39, EIF3A, JUN, TNFAIP3, IGFBP1, TOP1, KLF6, RPS8, EEF1A1,
HSP90B1, KIF5B, ANXA5, MDM2, DCBLD2, RPL26, PCBP1, GPAM, RRBP1, RPL17-C18orf32, SKIL, RSRC2, CCNL1, TPM4, RPLP1, PDGFB, RBM25, MCL1, FILIP1L, GOLGA4, NFKBIZ, TXNIP, NACA, TM9SF3, RPS2,
HNRNPU, TCIM, EEF2, P4HB, APOB, NPM1, TRIM26, RPL35A, RPS13, ITGB1, EIF5B, ATF3, LUC7L3, A2M, HADHA, DNAJC5, RTN4, RELL1, RPS23, USP47, GDF15, PLAC8, ZFP36L1, JMJD1C, PHLDA1,
ARHGAP9, KIF1B, RPS17, GPC3, EEA1, YBX1, SEC62, ABAT, SRRM1, HSPD1, SFSWAP, PNN, BHLHE40, EEF1G, MT2A, DSCAM, HMGA1, RACK1, RSL1D1, RPL12, HNRNPK, CEMIP2, MYH9, EIF1, OSBPL9

Decreased expression (100):
RERE PLCB1 EHBP1 LRMDA FN1 FNDC3B MAML2 GMDS SAMD4A ROBO1 ACSL4 AGAP1 MAGI2 DOCK4 NDRG1 ZFAND3 DLC1 USP34 SOS1 SOX5 ZBTB20 ATXN1 ROCK2 GAPDH KIAA1217
GK MSI2 FMNL2 TRIO TBC1D22A FLNB RALGAPA2 SORL1 NHSL1 PLOD2 SUPT3H CDKAL1 MALRD1 GPC6 WDFY2 CHST15 AKAP12 AFDN ASPH EML4 ARID1B ZNF638 P4HA1 ZHX2 MAP4K3
SESTD1 TBL1XR1 IMMP2L KDM3A SLC41A2 KDM4C PARD3 PTCHD4 FHIP1A EIF4G3 APOA2 NPAS2 MKLN1 GBE1 TAS2R14 PTPRK FAM13A PTPRM PICALM ZMYND8 TMEM181 CRIM1 CNOT2 SNTB1 MALT1
KDM7A TNRC6B ATP10A CCNY FOXP1 TBC1D8 CNKSR3 GPHN DTNA RASGRF2 ERO1A RAB3GAP1 TGFBR2 PCCA OSBPL10 BIRC6 PABPC1 ITPR2 AMBP ZNF292 RAD51B TMEM123 WSB1 DENND1A HERC4
